Organism: Homo sapiens
Source: KEA3, L1000FWD kinase drug targets library
Content: genes that change under drugs that target the kinase (L1000)

Genes (469):
ABAT, ABLIM1, ACKR3, ADGRL2, ADH6, ADORA2B, AHNAK2, AKAP12, AKR1B1, AKR1C3, ALDH1A1, ALDH1A3, ALDH3B1, ALDOA, AMFR, AMMECR1, AMOTL2, APLP2, APOA1, APOBEC3G, AQP9, ARPP19, ASAP3, ASNS, ASPH,
ASS1, ATAD2, ATF4, ATF5, ATP1A1, ATP2B4, ATP8A1, AZGP1, BACE2, BBIP1, BCL6, BIRC3, BPNT2, BRD3, C1QTNF3, C1S, CA2, CADM1, CALCA, CALD1, CALML4, CAMK2N1, CARS1, CAST, CBS,
CCN1, CCN2, CCND1, CCND2, CCNI, CD164, CD200, CD24, CD320, CD36, CD47, CD48, CD53, CD55, CD84, CDA, CDC27, CDH6, CEACAM6, CEBPG, CELSR2, CEMIP, CENPA, CES1, CFB,
CFH, CFI, CHAC1, CHL1, CHST2, CKB, CNN1, COCH, COL4A1, COL4A3, COL4A5, COL5A2, COPS7A, CORO1A, CORO2B, CPS1, CRIP1, CRLF1, CRYAB, CSF2RB, CSRP1, CSTA, CTDSPL2, CTSB, CWH43,
CX3CR1, CYB561, CYBA, DACH1, DDC, DDOST, DHCR7, DHRS2, DLC1, DLD, DNAJB2, DNTT, DOCK4, DOK4, DPT, DPYD, DPYSL3, DRC9, DST, DUSP2, DUSP4, DUSP5, DUSP6, EFS, EGFL6,
EIF1AX, EIF5, ELF5, ELOC, EMC1, ENAH, ENO1, ENO2, ENPP2, EPB41L4B, EPHA2, EPHA3, EPS8, ERLIN2, ESRRG, ETV1, ETV5, EVI2A, F5, FABP4, FABP5, FAM3C, FCGR1BP, FCGR2A, FCMR,
FERMT2, FGB, FGG, FHL1, FILIP1L, FOSL1, FRZB, FSTL1, FTH1, FZD6, G0S2, G3BP1, GABRP, GADD45B, GALNT6, GATA3, GATM, GLDC, GLG1, GNA15, GNAS, GNPTAB, GOLGA8B, GPR88, GPSM2,
GRB14, GRB2, H1-2, HCLS1, HEXIM1, HEY1, HGD, HIC2, HMG20B, HMGCS1, HMOX1, HOPX, HOXB2, HOXD1, HSP90AB1, HSP90B1, HSPA8, IDI1, IER3, IFI16, IFITM1, IFITM2, IFRD2, IGF1R, IGFBP3,
IGFBP5, IGFBP7, IGHM, IGKC, IGKV1-5, IGKV4-1, IKZF1, IL13RA2, IL18, IL1RAP, IL1RN, IL32, INHBB, IRF4, IRF6, ISLR, ITFG1, ITGAE, ITGB5, KDM4B, KLF4, KLF6, KPNA2, KRT14, KRT15,
KRT17, KRT19, KRT5, LAMA3, LAPTM4B, LAPTM5, LCN2, LDHB, LEFTY1, LGALS1, LGALS3BP, LGR5, LIMCH1, LMO3, LPAR1, LPAR6, LPP, LRPAP1, LTF, LY6E, LY75, LYPD1, MAF, MAFF, MAGT1,
MALL, MAN1A1, MAP4, MAP7, MAPKAPK2, MARCKS, MATN2, MBP, MCM5, MCTP1, MDFIC, MDK, MET, MFAP5, MICAL1, MKNK2, MLEC, MMP12, MOXD1, MPZL2, MRPL20, MRTO4, MSMO1, MT1X, MTMR11,
MX2, NARS1, NAV2, NCK1, NDRG2, NDRG3, NEBL, NET1, NETO2, NFATC3, NFIB, NOL11, NPEPL1, NR2F2, NR4A2, NRGN, NSDHL, NUDT4, NUPR1, ODC1, OLFM4, OPTN, ORM1, OSBPL1A, P2RY14,
P4HB, PALLD, PAN2, PAWR, PBLD, PBX1, PCCB, PCOLCE2, PCP4, PCSK1N, PDCD4, PDGFA, PDGFC, PDIA6, PDXK, PDZK1IP1, PEA15, PEX2, PHACTR1, PHF20, PHKA1, PHLDA1, PHLDA2, PHTF2, PITPNC1,
PKIA, PKP2, PLAAT3, PLAT, PLCB1, PLCB4, PLCE1, PLK1, PLP2, PLPP1, PODXL, POU4F1, PPFIBP1, PPFIBP2, PPM1H, PPP1R3C, PRDX2, PRDX4, PRKAR1A, PRKCB, PROM1, PSAT1, PSMB8, PSMD12, PTPRC,
PTPRE, PTPRG, PVALB, PYCARD, RAD51C, RAP1GAP, RARRES1, RASA4, RBM38, RELB, RFC2, RFX5, RGL1, RGL2, RGS1, RHOH, ROBO1, RPL31, RRM2, RUNX1, RUNX1T1, S100A10, S100A8, S100B, S100P,
SAMD4A, SCD, SCG2, SDC2, SEC31A, SELENOP, SELENOW, SERPINB5, SERPINE1, SETBP1, SFN, SGK1, SLC16A3, SLC1A4, SLC27A3, SLC2A1, SLC38A2, SLC5A3, SLCO1B3, SLIT2, SMAD3, SMC1A, SNX10, SOD2, SORD,
SORL1, SORT1, SOX11, SPAG16, SPINK1, SPON1, SPRY1, SPRY2, SPRY4, SQLE, SQOR, SRC, SRM, SRSF10, SST, ST3GAL5, STAT6, SYNM, TACC2, TACSTD2, TBC1D31, TCEAL9, TCN1, TENT5A, TESC,
TFPI, TGFB1I1, TGFBR2, THBS2, TIPARP, TLR4, TM4SF1, TMBIM6, TMCC1, TMEM158, TMEM164, TMX1, TNFAIP2, TNFSF4, TNIP1, TNS3, TOB1, TOP1, TOP2A, TPBG, TPM1, TPM2, TPPP3, TRAF5, TRIL,
TRIM29, TRMT5, TSC22D3, TSPAN5, TSPYL5, TUBA4A, TUBB4A, TXNIP, UGCG, UPF3A, VEGFA, VGLL1, ZBTB16, ZDHHC11, ZFP36L2, ZNF185, ZNF423, ZNF532, ZYX

Set: FGFR3.KIT.PDGFRA.PDGFRB CPC014 A549 24H:BRD-K71035033-001-01-4:10
